RS-23597-190
Homo sapiens, Enrichr library LINCS L1000 Chem Pert Consensus Sigs

Set type: genes differentially expressed after treatment with a drug or compound
Resource: https://maayanlab.cloud/sigcom-lincs/#/Download

Up-regulated or higher (245):
ABHD5, ACAT2, ACTA1, AGAP1, AK4, ANK2, ANP32A, ANXA3, AP1AR, APOBEC3B, ARG1, ARL4A, ARL6IP1, ASPM, ATAD2, AURKA, AURKB, AUTS2, BARD1, BASP1, BCHE, BIRC5, BMPR1A, BUB1, C1RL,
C2CD5, CACYBP, CALB1, CANT1, CARHSP1, CCNA2, CCNB1, CCNB2, CCNF, CCR2, CCSER2, CD58, CDC20, CDC25B, CDC42, CDC42SE1, CDCA3, CDCA8, CDK1, CDK14, CDKN3, CEACAM1, CENPE, CENPF, CEP170,
CEP55, CHL1, CKS1B, CKS2, CXCL10, CXCL9, DBF4, DCK, DCP2, DDX39A, DEK, DEPDC1, DHCR24, DIO1, DKK1, DLGAP5, DNAJA1, DNAJB6, DNAJC9, DNM1L, ECT2, ELF5, EMP2, ENO2, ENOPH1,
F12, FABP1, FABP5, FABP7, FAR2, FDPS, FEN1, FGF13, FGL2, FLG, FLOT2, FOXM1, FZD5, GALNT3, GAP43, GCH1, GGH, GINS1, GINS2, GMNN, GPR37, GPSM2, GREM1, GSAP, GTF3A,
GTSE1, GUCY1A1, HACD1, HAL, HAS2, HMGB1, HMGB2, HMGCS1, HMMR, HOXC6, HPGD, HSP90AA1, HSPA2, IDI1, IFI44L, IFRD2, IGSF6, IKZF1, IMPA2, ITGB1BP1, IVNS1ABP, JADE2, JCHAIN, JPT1, KEAP1,
KIF11, KIF14, KIF20A, KIF4A, KPNA2, KRAS, LBR, LEPR, LMNB1, LMNB2, LMO4, LPIN2, LSS, MAD2L1, MANSC1, MARCKSL1, MBP, MCM2, MCM5, MCM6, MED21, MELK, MFHAS1, MNAT1, MSMO1,
MYBL1, NAV2, NAV3, NCAPG, NDC80, NEK2, NEK7, NETO2, NFAT5, NPY1R, NRIP3, NRN1, NUP50, NUSAP1, OAS1, OIP5, PAH, PARM1, PCLAF, PCNA, PEA15, PFKP, PI3, PLBD1, PLCB4,
PLK1, PLS3, POLE2, PPP1R14B, PPP4R1, PRC1, PRKAG2, PSRC1, PTGER3, PTPN12, PTTG1, PTX3, RAB14, RACGAP1, RAF1, RALA, RAP2A, RORA, RRAGD, RRM2, RSRC1, RUFY3, S100A10, SATB2, SCD,
SEPHS1, SERPINB3, SERPINI1, SKP2, SLC1A1, SLC25A13, SLC27A2, SLC38A2, SLC39A8, SLC4A4, SLCO4A1, SMAGP, SMYD2, SPAG5, SPATS2L, SPINK5, SQLE, STMN1, STUB1, TACC3, TFPI, TMEM106C, TMPO, TNFAIP6, TOP2A,
TPX2, TSPAN8, TTK, TUBB, TUBB3, TUBB4B, TUBB6, TYMS, TYRP1, UBE2C, UBE2S, UCK2, UGCG, UGP2, VGLL4, WASL, WSB2, YWHAH, ZWILCH, ZWINT

Down-regulated or lower (243):
ABCD1, ABCF3, ABHD11, ABHD4, ACADVL, ADCY1, AHCYL1, AKAP8L, ALDH1A3, ANGPTL2, ANO1, AP2A2, ARMCX2, ARMCX3, ARMCX5, ASMTL, ATF3, BBS1, BEX4, BGN, BHLHE40, BHLHE41, BMP4, BST2, BTG2,
BTG3, C3, CADM1, CCDC28A, CCN2, CCNL1, CD163, CD40, CD74, CD93, CDH6, CDK5RAP3, CDK6, CDKN1A, CHGB, CHMP4A, CHPF, CHST1, CHST15, CIRBP, CLEC2B, CLEC3B, CLU, COL11A1, COL15A1,
COL18A1, COL4A1, COL4A2, COL5A1, COMP, COPS8, COX7A1, CPE, CRABP2, CST6, CYB5R1, CYP1A1, CYP1B1, DAAM2, DDB2, DDIT3, DGLUCY, DLK1, DMPK, DNTTIP2, DUSP11, EAPP, ECM1, EEF1A2, EGR1,
EGR2, EGR3, EIF5B, ELP1, EPHX1, ESR1, FBLN1, FDXR, FGFR3, FKBP10, FLNA, FOS, FOSB, FOSL1, FOSL2, FUCA1, G6PD, GAA, GABRE, GADD45A, GADD45B, GCC2, GOLGB1, GPATCH8, GREB1,
GSTM3, HADHB, HBB, HDLBP, HLA-B, HLA-C, HOOK2, HOXD1, HYOU1, IER3, IGF1, IGFBP2, IPO13, ISCA1, ISCU, ISYNA1, JAG1, JUN, JUNB, KRT17, L1CAM, LAMA4, LAMA5, LAMB3, LEF1,
LRRC41, MAGEH1, MAN2C1, MCL1, MCOLN1, MERTK, METRN, MGP, MICALL2, MMP7, MN1, MT1E, MTUS1, MUC16, NDNF, NPTX2, NR4A1, NR4A2, NUCB1, NXN, OGFOD3, OLFML2A, OS9, OSR2, P4HB,
PABPC4, PARP2, PDCD4, PDE4A, PDE8B, PEG3, PER1, PER3, PFKFB3, PLEKHM1, PLTP, PLXNB2, PMEPA1, PMP22, PNMA8A, PNPO, PPP1R15A, PSAP, PTGS2, RAB11FIP1, RANBP2, RARRES2, REG1A, RGCC, RGS2,
RNASE1, RRBP1, SARAF, SAT1, SCG5, SCGB1D2, SCGB2A1, SCGB2A2, SCUBE2, SDF2L1, SDF4, SEC63, SESN1, SEZ6L2, SFRP4, SIDT2, SIK1, SIL1, SLC22A17, SLC2A10, SLC30A1, SLC46A3, SMARCD3, SNAI2, SP140L,
SPARCL1, SPATA20, SPON1, SPRY1, SRGN, SRPRA, SRPX, SUSD4, TERF2IP, TFAP2C, TGFB1, THBS2, THBS4, TIPARP, TKTL1, TLE1, TM9SF3, TNFAIP3, TNFRSF10B, TOB1, TP53, TPD52L1, TRMT1, TSC22D3, TSPAN7,
TSPYL2, TTC3, TXNDC9, TXNIP, UCP2, VTCN1, VWF, WDR91, WFDC1, WT1, XPNPEP1, YIPF3, ZDHHC11, ZMAT3, ZNF211, ZNF331, ZNF423, ZNF451
